GSE157036,GSE166411 3 V 0 HALOFUGINONE HUMAN
Homo sapiens, Enrichr library RummaGEO DrugPerturbations 2025

Study: GSE157036, GSE166411
Set type: genes differentially expressed after treatment with a drug or compound
Resource: https://rummageo.com/

Up-regulated or higher (49):
CIRBP VSIG2 KDM7A FYN MID1IP1 SARS1 SLC38A1 DMAP1 MTHFD2 YARS1 ZCCHC17 GTPBP2 STC2 AARS1 MKNK2 ERFE ULK1 DDIT4 VLDLR NDRG1 FGF21 GDF15 WARS1 EIF1 FBLL1
GARS1 BBC3 CHAC1 PTPDC1 SESN2 LOC102724023 ETV5 ASNS ATF4 AREG SLC1A4 UBALD2 CARS1 SLC7A5 MNMIP1 TRIB3 CEBPB TSC22D3 HOXB9 TBL1X ARHGEF2 STXBP6 GPT2 TPRG1

Down-regulated or lower (6):
DNAJA1, EOMES, HMGCS1, POLR2A, SMTN, STON1
